Organism: Homo sapiens
Source: Enrichr library LINCS L1000 Chem Pert Consensus Sigs
Set type: genes differentially expressed after treatment with a drug or compound
Resource: https://maayanlab.cloud/sigcom-lincs/#/Download

Up-regulated or higher (240):
ACKR1, ACKR3, ADAMTS1, ADH1B, ADIPOQ, ADIRF, AKAP8L, ALDH1A3, AMIGO2, AMOTL2, ANXA3, APOD, APPBP2, AQP1, ARHGEF2, ARMCX3, ASS1, ATF3, ATF4, ATP9A, BAZ2B, BHLHE40, BTG1, BTG2, CBS,
CCDC28A, CCL2, CCN1, CCN2, CCN5, CCNB1IP1, CCNG2, CCNL1, CD163, CD55, CDC25B, CDK7, CDKN1A, CDKN1B, CEACAM6, CEBPB, CEBPG, CEP57, CHAC1, CHIC2, CITED2, COL14A1, COMP, CPNE1, CREB3L2,
CRISP3, CSGALNACT1, CSRP1, CTH, CXCL2, CXCL8, CYP1B1, DDIT3, DDIT4, DEPP1, DIAPH2, DNAJB9, DUSP4, DUSP5, DYNLRB1, EFNA1, EGR1, EIF1, EIF2S2, EIF3D, EPHX1, FABP4, FOSB, FOSL2, FOXO3,
G0S2, GAB2, GADD45A, GADD45B, GATA6, GATAD1, GBP2, GEM, GFPT1, GHR, GLRX, GPX3, GRAMD2B, GRB7, GREM1, GSE1, GTPBP2, HBP1, HERPUD1, HES1, HMGCS1, HMOX1, HNRNPA1, HOOK2, HSPA13,
IER2, IER3, IER5, IFI27, IFRD1, IGFBP4, IGFBP5, IGFBP6, IL1A, IL1R1, IL6, INHBA, INSIG1, ISCU, JAM2, JUNB, JUND, KCNN4, KIT, KLF6, KLF9, KRT8, KRT81, KYNU, LARP6,
LDLR, LIMCH1, LMO3, LYVE1, MAFF, MAGED2, MAP1LC3B, MAPKAPK5, MCL1, METRN, MFAP5, MGLL, MGP, MID1IP1, MKNK2, MMP1, MTHFD2, MYC, N4BP2L2, NDRG1, NFIL3, NFKBIA, NOP53, NPC1, NR4A1,
NR4A2, NUPR1, OGT, OSER1, PAN2, PAPSS2, PCK2, PDCD4, PDE2A, PDGFRL, PHGDH, PIK3IP1, PLA2G2A, PLAAT3, PMAIP1, PMEPA1, PNRC1, PPP1R15A, PRELP, PTGS2, PYROXD1, RAB9A, RABGGTB, RAP1GAP, RELB,
RGS16, RHOB, RNASE1, RND3, RSL24D1, S100P, SC5D, SCD, SCNN1A, SDC4, SEC24D, SELENOP, SEMA3B, SERPINB2, SETD5, SFRP1, SFRP4, SH3YL1, SLC12A2, SLC25A6, SLC2A10, SLC38A1, SLC38A2, SLC3A2, SLC6A14,
SLC7A11, SMOX, SQSTM1, STATH, STXBP2, SYBU, TAOK3, TAX1BP1, TBX3, TFF1, TFPI, THBD, THBS3, TIMP3, TIPARP, TKT, TMEM87A, TMT1A, TNXB, TP53, TPCN1, TPM4, TRIB3, TSC22D1, TSC22D3,
TSPAN7, UBE2B, UBQLN2, UFM1, UPP1, UST, VAT1, VEGFA, VEGFC, VGLL4, WAC, WDR45, XBP1, XPOT, ZFP36

Down-regulated or lower (245):
FCGRT SFN TSPYL5 NPTX2 MCM2 SMAD1 ATP6V0E2 GTF2H5 HAT1 KRT5 G3BP2 VRK1 STEAP1 NOL9 SERPINA1 GNAL PCLO PPP4R1 SIRT3 ATAD2 GALNT2 MCM4 PDE4A EIF5A G3BP1
POP5 RCN2 MTCH2 MYH10 TCL1A SLIRP GAL PRPF4 RAB11FIP1 ANOS1 TRIM14 A2M DIPK1A NSF CA2 IMPA2 CSRP2 FCER1A SLC6A8 SLC37A4 DTL CBR1 CCNE1 B4GAT1 TATDN2
COL1A2 LSM12 TRIP13 HSPA2 TMEM14A MKI67 TEX2 PNMA8A UBR7 TACSTD2 NDUFB6 NAA15 CTSZ CDC42 NCAPH PARP1 CCR5 LRRC47 SERPINI1 MET LIG1 ANPEP LTF SUPV3L1 TUBB2A
POSTN NRIP3 MRPS16 CPOX TUBB3 GGH KRT13 ECI2 MSH6 NDUFA8 PCNA TRIP6 TPM2 FASTKD5 MRPL20 AK4 CCND3 PLBD1 SGCB SUV39H1 SERBP1 TUBG1 RBM14 NR2F1 HSPA8
LY6D DUT UXS1 STK32B GINS2 LMNB1 ZWINT RAB40B CNP ASRGL1 UCHL1 OAT UBAC1 ZNF512B GLO1 HOXB2 MRPS12 PON3 SNX10 S100A7 OIP5 CCNA2 MYBPC1 PCLAF VDAC3
CXCL13 HPRT1 KAZN FGFR3 POLR2I COA3 MSMB GTPBP8 CST7 GAMT CCNB2 RRM1 CHST2 PRKCA MYBL2 SAC3D1 CLDN10 TUBB6 GRIA2 PAFAH1B1 SPON1 TIMP2 CDC25A F12 ENC1
TUBB4B LGALS2 PAGE4 UNC13B UNG BNIP3 CX3CR1 RRM2 MCM3 MCM6 MCM10 ITM2C CYC1 TFRC CDC7 MRPS2 UBE2N ALDH5A1 ABCD3 CTR9 HOXB6 S100A9 MNDA FCN1 HSPA1A
POLE3 TYMS RTN1 XPO1 PAK6 PRAME CXADR SLC15A2 TUBA3D MAGEA4 COL3A1 KRT14 DNAJC9 SDHAF3 APLP1 SLC2A5 TOR1B PSMG1 DSCC1 CTSV PBK CCDC86 NTS NOSIP FYB1
DLG5 PMPCA TMEM9B MCM5 NT5DC2 FH STMN1 TYRP1 PRIM1 IL2RB NEFH SLC16A1 TMEM158 MTCL1 GOT2 DFFA FABP5 FEN1 CCNF SNRNP25 PRR7 PSME3 COL4A5 DGKZ DLGAP5
CEACAM1 IL27RA SLC47A1 CLIC5 SMC2 MSH2 LDHA SUB1 DLD XCL1 GJA1 S100A8 PTDSS1 PTGDS ACOT7 CXCL14 DHRS11 STARD7 GZMB POLE2

Set: Methyl-Benzethonium
